PRKAG1
Homo sapiens, Harmonizome dataset LINCS L1000 CMAP CRISPR Knockout Consensus Signatures

protein kinase, AMP-activated, gamma 1 non-catalytic subunit. The protein encoded by this gene is a regulatory subunit of the AMP-activated protein kinase (AMPK). AMPK is a heterotrimer consisting of an alpha catalytic subunit, and non-catalytic beta and gamma subunits. AMPK is an important energy-sensing enzyme that monitors cellular energy status. In response to cellular metabolic stresses, AMPK is activated, and thus phosphorylates and inactivates acetyl-CoA carboxylase (ACC) and beta-hydroxy beta-methylglutaryl-CoA reductase (HMGCR), key enzymes involved in regulating de novo biosynthesis of fatty acid and cholesterol. This subunit is one of the gamma regulatory subunits of AMPK. Alternatively spliced transcript variants encoding distinct isoforms have been observed. [provided by RefSeq, Jul 2008] (NCBI Entrez Gene Database, 5571)

Link: https://ncbi.nlm.nih.gov/gene/5571
Set type: gene perturbation
Association: gene-gene associations by differential expression of gene A following perturbation of gene B
Measurement: gene expression by L1000 assay

Increased expression (250):
CHAC1, ANXA3, PITX3, CCNF, PEG3, EIF5A, DHRS2, RGS4, STC2, NR2F2, ALCAM, AGTR1, PRKACB, TJP2, MARCKS, CAST, PCCB, SLC35A3, BMP4, CITED2, KLK6, XK, FIS1, SHCBP1, CALD1,
NR2F1, ISG15, H1-2, PSAT1, PTGER4, DHCR7, NAV3, GDF15, MXI1, CTH, S100P, TACSTD2, THBS1, ACAT2, RAB11FIP1, CXCL8, RNF167, GPRC5A, PLAGL1, DUSP2, LIMCH1, VCL, DKK1, TLR4, SEPTIN10,
NID2, CDR2L, RND3, GSTM3, LEPROT, TFRC, CCL4, GCLM, YAP1, DNAJC6, IFIT1, HIGD1A, PROM1, ID1, CEBPG, CXCL1, NDC1, SCAND1, SC5D, PTP4A1, INPP4B, GASK1B, LRRC8D, CPOX, TXLNA,
SLC39A4, SRGN, LBH, DENND2D, IFI44L, CCNG1, CCL20, ADGRE5, SLC12A2, H2BC5, TM4SF1, AMOTL2, SPAG1, ASNS, LOX, RPS4Y1, DAAM2, KDM3A, MACIR, ME1, ITCH, SDF2L1, LHFPL6, DACH1, BTBD3,
DNAJA1, LIPG, IRX5, CASP2, LGALS13, CYP4B1, GTPBP8, MAD2L1, REEP5, MUC16, XCL1, PF4, SLCO1B3, UBAP2, CALCA, LYN, PFN2, RELN, ADGRG6, DDT, TGFBR2, KIF18A, SIGMAR1, LUM, MELK,
FAIM, KLK10, PAICS, PPP2R3C, RECK, CAVIN2, GPM6A, ARPP19, ADD3, ABCC5, SOAT1, JAG1, BDNF, GRAMD2B, TGFBR3, SLC7A11, PDHX, NEAT1, ARHGAP29, DENND1A, MAL, IGFBP2, CLCA4, OLFM4, H2AC6,
DHCR24, FABP1, EEF1A2, CLGN, CEMIP, NUP85, CCNE1, ADGRL2, CDH1, ITGB3, PRDX2, STMN2, AHCY, ITPRID2, FLNA, PIR, GET1, SATB1, PRRG1, SGMS1, PLK2, TEAD1, IMPDH2, SOCS6, BIRC2,
ATP6V1D, NOLC1, SLC17A6, LDLR, LGMN, NHP2, CTNNAL1, GGH, TSC22D2, CTSW, SDHAF3, ISLR, MKI67, WWTR1, TMEM47, NDE1, SPDL1, LTBP2, CPA4, VTCN1, NUTF2, CENPE, ATAD2, COL3A1, GINS4,
CARMIL1, KCNK3, COBLL1, MMP1, SVIL, GPX1, GNAI1, IFRD1, DNAJC15, SS18, GOLGA8A, CCNH, PRKAG2, DLGAP5, KLK7, MAN1A1, PDGFRA, FDFT1, NEFH, ELOVL4, CDC42, IDE, PPBP, H2BC12, CMTM6,
SFRP1, CPNE1, ORC4, STAT1, MYH10, UBE2D1, STIL, HOXA11, RIGI, KRT81, EHD1, DSN1, KLHL21, TMEM126B, CDKN2D, TYRP1, NPR3, SLC38A2, CDC45, LSS, TAL1, MBNL1, GPC3, PBK, TWSG1

Decreased expression (249):
CXCL14, S100A8, SSBP2, LTF, ACVR1B, FKBP11, CA12, CHI3L1, LEF1, CTSH, RGS1, ATP2A2, CTSZ, MYL6B, ALDH2, UNG, G0S2, CPE, S100A9, NUDT11, PKP1, PWP1, TMEM176B, NCOR2, NRCAM,
LCP1, HSPB8, MAP7, BAMBI, SLC15A2, PHYH, KRT15, CRYBG1, SIK1, DRAM1, SLC1A1, LTA4H, PFKM, PRKAB1, UBE3B, ERP29, GRB10, SMAGP, PXN, DNAJB2, P2RX4, TIMELESS, MMP9, CXCR4, ACOT9,
RARRES2, ATP5MC2, LMO3, PAN2, SLC39A8, NDRG1, PDGFA, ZMYM2, JCHAIN, UBE2N, SNRPF, CNPY2, C3, HECTD4, GRB7, CD163, BCL7A, TUBB6, PTPN11, GAL, NUP37, CSTA, PSMD9, CD52, TMT1A,
MLPH, SCGB1D2, SPINK2, TMEM176A, MT1M, GALNT7, NANOG, NISCH, KCNMB4, CHRDL1, SCG5, SLC37A4, GALNT6, COPZ1, SERPINA1, CEACAM6, MEN1, TDG, LETMD1, MAPKAPK5, ARPC3, CDK17, BEX4, SLC27A3, IGFBP6,
LYZ, EGR1, PGAP3, CFI, BAG3, MAF, EP400, GATM, CD200, PRODH, APOD, C1R, SLCO2A1, HNRNPA3, SLC18A1, SULT1C2, PTN, ITPR3, CKAP4, PHC1, XYLT1, MAOB, TCTN1, TRIAP1, YBX3,
METAP2, SLC1A3, LARP4, TLK2, TRAFD1, ITGA7, KLF4, MDK, KRT6A, RBM8A, WASHC3, AACS, SCGB2A1, LIMA1, TSPAN13, COL7A1, RETREG1, AKAP8, ISCU, NT5E, CARD10, PCGF2, KCNN4, KNTC1, CSAD,
KRT14, SCN3A, SINHCAF, PLTP, RGS13, DEPTOR, LPXN, SPATS2, VSIG4, DENR, ACKR3, CCDC59, DIABLO, ITM2A, PFKP, PRKD3, RXYLT1, GALC, SETD1B, PCBP2, WIF1, SPRY1, PRR13, SAMSN1, ATP5F1B,
RFNG, PTGDS, TIMP1, ZMYM3, IFT81, CD177, GSTP1, SERPING1, TMEM134, CNOT2, CST3, PAFAH1B1, ABHD4, TSFM, TYMS, PNMT, POP5, MAT2A, C4BPA, C1QA, ANGPTL4, ATG101, PRDX4, S100A14, ADAM28,
SEPHS1, ANGEL2, PDE8B, NEMP1, ADAMDEC1, GALNT12, APPBP2, KRT6B, KCNJ15, BCL3, TWF1, ISG20, ARHGAP32, SPDEF, IFI30, ADA, OLFML2A, AHI1, MAGEH1, HEY1, TNKS, ENTPD3, GCN1, ANPEP, CCNI,
PLXNC1, APOO, CDK2, TXNIP, CST1, SCPEP1, GGT1, CHPT1, CHST11, HS2ST1, MTMR11, ELK3, SUB1, CYRIA, EIF2B1, NDRG2, NME3, OS9, DYNLT1, TMEM106C, SF3A2, TGIF1, FLOT1, ZNF83
